# Unveils Difference Tr3-56 T1D GSE134916 1

Organism: Homo sapiens
Source: Enrichr library RNAseq Automatic GEO Signatures Human
Set type: genes differentially expressed between conditions of a GEO RNA-seq study

Up-regulated or higher (250):
AC005086.3, AC008565.1, AC010287.1, AC069368.3, ACAD9, ADTRP, AGAP9, AGBL3, AL109923.1, AL365181.1, AL590235.1, ALK, ALS2CL, ANKHD1-EIF4EBP3, AP000347.2, AP000687.1, APOE, ARFIP2, ARL17A, ATF4P4, ATG4B, BCORP1, BEAN1, BORCS7-ASMT, C8orf44,
CACNB2, CACNB4, CAP2P1, CARMIL1, CATSPER2, CATSPER2P1, CATSPERG, CCDC191, CCDC200, CCDC30, CCDC38, CCR9, CDHR5, CFAP70, CH17-64J14.4, CH507-9B2.5, CHRNG, CHTF18, COL18A1, CPM, CRYBG2, CTC-454I21.3, CTD-2302E22.5, CTD-2369P2.10, CUBN,
CYP3A5, DACT3, DEF6, DENND2B, DNAJB7, DNM1, DPH7, EFCAB3, EML2, ENOSF1, ENPP6, EPHX1, FAM106A, FAM156A, FAM238A, FIRRM, FNBP1P1, FRMD4A, FUT1, GABRP, GDPGP1, GHRL, GJB7, GOLGA8R, GPAA1P2,
GPANK1, GPN2, GPNMB, GPR173, GRB10, GUSBP3, HACD1, HAGH, HHLA1, HHLA2, HILPDA, HINT3, HMGB1P3, HSD17B13, HSPG2, HYPK, IFNGR2, IGHVII-20-3, IGSF1, IGSF5, IL11RA, INGX, INMT, ITGAD, KATNAL2,
KBTBD12, KCNK3, KCTD21, KIAA0930, KLHL3, KRT72, KRT73, LGI1, LINC01347, LRRC37A4P, LRRK1, LRRN2, LRRTM4, LSAMP, MALL, MAN2C1, MAP1B, MAPK8IP2, MC1R, MEAK7, METTL22, MRM2, MRPS18AP1, MSH5, MSS51,
MTCL2, MTFR2, MUC6, MYH11, MYH14, MYH3, MYO15B, MYOM1, NECAP2, NIBAN3, NLGN3, NLRC5, NOL12, NPEPL1, NRIP2, NUPR1, PAAF1, PAK1, PALMD, PBX1, PCDHGA10, PCDHGA6, PCSK5, PCYT1B, PDCD6IPP1,
PHB1P15, PLCXD1, PLD2, PLEKHG4, PMEL, PMS2P3, POLR2J2, PPEF2, PPIAL4G, PPIEL, PPM1G, PPP1R3E, PRELID3A, PRR19, PTPRG, RAD51, RAD52, RASGRP3, RBM19, RBPMS, RCC1L, RDH16, RP11-1023L17.2, RP11-1070B7.3, RP11-128B16.5,
RP11-305M3.2, RP11-313P13.4, RP11-345J4.3, RP11-347C12.1, RP11-380G5.3, RP11-428P16.2, RP11-44M6.3, RP11-472I20.6, RP11-531F16.3, RP11-58A11.2, RP11-613C6.4, RP11-775J23.2, RP11-793H13.10, RP11-98J23.1, RP5-867C24.1, RPL39L, RPP38, RPS6KL1, RRP7BP, RUFY3, SARDH, SCFD2, SCGB3A2, SETP17, SFI1,
SIAE, SIRT7, SLC14A2, SLC16A4, SLC28A2, SLC2A11, SLC38A6, SLC46A1, SLC8B1, SMG1P4, SNRNP35, SNX29P2, SPICE1, SPRYD4, STAG3L1, STARD3, STARD9, STIMATE-MUSTN1, STK33, STMN3, SYNJ2BP-COX16, TASP1, TCF7L1, TMEM106A, TMPRSS9,
TRAPPC2B, TRIM13, TSPAN3, TUBGCP5, TYW1B, UPK1B, VAMP1, VAV1, VN1R2, WASHC1, WDR73, WHAMMP3, WTIP, XYLT2, YJU2B, ZFYVE26, ZGPAT, ZNF154, ZNF354B, ZNF471, ZNF502, ZNF696, ZNF773, ZNF814, ZNG1C

Down-regulated or lower (250):
ABHD13, AC009060.2, AC016700.6, AKIRIN2, AL136097.1, ALOX5AP, AMIGO2, ANXA1, ANXA2R, ANXA5, AREG, ARF4, ARL4C, ARL5B, ATMIN, ATP6V1G1, AZIN1, B3GALT2, B4GALT1, BCL10, BCL2L11, BORCS7, BRMS1L, BZW1P2, C21orf91,
CAMK2N1, CANX, CASP3, CCDC6, CCNG1, CCNG2, CCNI, CCR2, CDC42SE2, CDKN1B, CGRRF1, CH17-385C13.2, CHIC2, CHMP2B, CHRAC1, CMC2, CNBP, COPS9, COQ10B, CRYBG3, CTD-2021K4.1, CTD-2060C23.1, CTD-2287O16.1, CTSS, CXCR4,
CXCR6, DCUN1D1, DNAJB9, DPP4, DUSP5, E2F6, EEF1A1P19, EIF1AX, EMB, ERH, ERO1A, ETV3, FBXO33, FBXO45, FCHO2, FRS2, FTH1P15, GALC, GALNT4, GCH1, GNA13, GPD1L, GPR171, GPR65, GTF3A,
GTF3C6, GZMK, H3P6, H4C3, HACD2, HECA, HERPUD2, HNRNPLL, HPGD, HS2ST1, HSD17B11, HSDL2, HSPA13, ID2, IDS, IFNGR1, IL7R, INSIG1, IPO7, IRF2BP1, ISCA1, ITM2B, KBTBD2, KBTBD8, KCNA3,
KLF11, KLF3, KLF9, KLHL15, KLRB1, KLRC1, KLRC2, KYAT3, LAPTM4A, LAPTM4B, LAPTM5, LDHA, LIMS1, MAPK1IP1L, MBD2, MBNL2, MMGT1, MYADM, MYNN, NAP1L1P1, NFIL3, NSG1, NT5C3A, NTN4, NUS1,
OGFRL1, OR2C3, OSBPL11, OVCA2, PAIP2, PCGF5, PCNP, PDK3, PEBP1P3, PERP, PGRMC1, PHACTR2, PHLDA1, PLCG2, POLR2K, PPP1CB, PPP3R1, PPTC7, PRDX6, PRELID3B, PRNP, PSMG2, PWP2, RAB18, RAB2A,
RALGAPA1P1, RASA1, RGS2, RMND5A, RNF139, RNF38, RNFT1, RP11-1070B7.2, RP11-592N21.1, RP11-61N20.3, RP11-745O10.4, RP4-765C7.2, RPL17-C18orf32, RPL18AP3, RPL23A, RPL29P33, RPL36AL, RPL3P6, RPL7P23, RPS10, RPS23, RPS27, RPS4X, RPS6KA3, RTN3,
RUNX2, RUNX3, RYBP, S1PR1, SAMD8, SAMTOR, SELENOK, SERINC1, SERP1, SESN1, SH3BGRL, SH3BGRL3, SIAH2, SIK1, SLA, SLC25A32, SLC38A2, SLC4A10, SMIM11, SMIM13, SNX3, SNX30, SOCS4, SP3, SPCS3,
SPOPL, SPRED1, SRGN, STK17B, TAF9B, TC2N, TENT5C, THEMIS, TIFA, TIGAR, TIGD2, TIPARP, TMED10, TMED7, TMEM170A, TMEM170B, TMEM263, TMEM64, TOB1, TP53I11, TPD52, TRAM1, TRAV1-2, TRBV6-1, TRDC,
TRDV2, TREX1, TRGJP, TSHZ1, TXN, TXNDC5, UBB, UBE2G1, UBE2J1, UBE2Q2, USP13, VN1R83P, XPOT, XXBAC-BPG248L24.12, YEATS4, ZBTB2, ZBTB6, ZFP36L2, ZFX, ZNF267, ZNF277, ZNF43, ZNF468, ZNF708, ZNF92

Study: GSE134916
